Organism: Homo sapiens
Source: BioGRID ORCS
Library: Avana (CRISPRn, knockout, Cas9)
Format: Pool, negative selection
Genes scored: 17670
Analysis: CERES
Hit criterion: Score.2 (FDR) < 0.05
Study: Meyers RM (2017), PMID 29083409

Hits (1637):
TBC1D3C, BUB3, SS18L2, RPL12, YRDC, RPS20, POLR2L, PCNA, EEF2, RPS11, VPS25, CDC123, RACK1, YARS2, MYC, SNRPD1, POLR2J, PSMB6, PSMB3, TRMT112, FAU, HAUS1, PSMD7, RPP21, AIRIM,
SNRNP200, PSMA3, DPAGT1, RAN, RNPC3, RPL37, RPL23, POLR1C, RFC3, NCBP2, TBC1D3H, SARS1, SNRPE, SNRPB, RUVBL1, GINS2, ESPL1, LRR1, PLK1, MMS22L, POLR3K, CHAF1B, RRM2, MED30, CDCA8,
RNGTT, CDC27, COPS6, ATP6V1B2, CDC45, INTS3, THAP1, RPL9, DAD1, KPNB1, KIF11, DDB1, TXNL4A, RPS29, POLR3A, POP5, RPL4, ATP6V1F, RPL27, OSGEP, PAFAH1B1, PDCD2, MASTL, AFG2B, SF3B4,
LONP1, GINS1, CDT1, MARS2, DNAJC17, AARS1, CCT3, TAMM41, H3C15, PSMA1, FARSB, ANKLE2, CENPW, RPA2, WDR43, POLR2I, NUP43, DONSON, WDR82, ZNHIT2, SF3B5, LSM2, PHF5A, SPC24, RBM25,
RPL19, GEMIN5, DTYMK, EIF3E, DBR1, XRCC6, RRM1, PRPF31, NCAPG, SNAPC5, RPS9, MIS18A, SNAPC1, ZMAT2, DDX49, TBCB, WDR75, PSMB4, WDR18, SNRNP25, PRELID1, SUPT5H, POLR3H, PFDN2, NACA,
MRPL21, GPN2, RAD9A, CHMP2A, GUK1, DHX33, PSMA6, PRPF38B, CDK7, RBM8A, POLD3, CDC20, DNAJC9, ATP6V0C, RMP64, NIP7, TAF6, PRPF19, ARMC7, RPL7A, RPL10A, NUS1, LUC7L3, MAD2L2, SF3A1,
SCAP, COPB1, EIF3A, MRPL49, SRSF2, EIF2S1, BUD31, PMPCB, TUBGCP2, CLTC, NOL10, SDE2, EIF5, TSR1, CCT4, ETF1, PPWD1, SAP30BP, EIF4A1, SUPT6H, UTP4, CIAO1, RPL8, NFS1, TRIAP1,
KARS1, HSPE1, POLR2B, POLE2, CDC16, TMED7, RPL18, ROMO1, RPAIN, SBDS, SNAPC3, RPL24, BCL2L1, DDX41, SRBD1, WEE1, SRSF7, RPS3A, RPLP0, NEDD1, SNRPA1, RPP40, ANAPC11, CDK1, CHMP6,
WDR74, RPL11, ATP6V1A, EXOSC6, NUP93, H2BC11, PSMD14, SNRPD2, PDCD11, ELP1, TIMM10, SNRPF, CNOT3, POLR2C, URB1, DDX47, VMA22, SFPQ, DYNLRB1, BYSL, SF1, RPS25, U2AF2, RUVBL2, ORC6,
PMF1, DDX56, PSMD6, EIF3CL, HSPA9, RFC2, MCM7, PPP1R15B, GTF2A2, CPSF1, ST20-MTHFS, CIAO2B, EIF3B, SAP18, RPS8, POLR2E, YKT6, UBE2M, RPN1, GTF3A, DYNC1H1, BRF2, LYRM4, COPS5, MTREX,
EIF3M, MIS18BP1, BIRC5, TCP1, RBM22, DHX37, TOMM40, PCBP2, NELFB, MRPS11, TARS1, ZPR1, PSMA7, PSMG4, MRPL57, SOD1, TOP2A, CPSF4, YARS1, ACTR8, MED11, SRFBP1, MRPL33, TRNT1, WBP11,
TTI2, ZBTB11, GPN3, COPA, CCNA2, SART1, MLST8, SMC4, CDAN1, BUD23, CDC23, CIAO3, ARIH1, CYC1, RPN2, UTP15, PAK1IP1, SDHD, PMPCA, RPS3, PSMC5, CLNS1A, INTS11, MAK16, EXOSC8,
RPS16, SF3A2, XAB2, TAF1C, ARL2, PAM16, SMG1, VHL, DCLRE1B, SEPHS2, CACTIN, ALG2, SNRPG, LTO1, RPS13, RAE1, DDX42, USP7, TXN, RPL32, KTI12, EIF3H, SMU1, DHX8, SSRP1,
ELL, ADSL, PLA2G10, RPL13, SLC39A7, RPL7, PFDN6, HAUS5, PPP1R2, XRN2, CEP43, LETM1, RPL23A, FMC1-LUC7L2, EIF3G, TIMELESS, CDC5L, CHORDC1, PRPF8, CENPA, RBM48, PUF60, KIF18A, U2AF1, SF3B3,
MARS1, EXOSC4, DDX24, UBTF, PGS1, NAA15, TRAPPC1, SRSF3, HNRNPM, SRSF11, IK, POLR2A, INTS6, RPL31, DTL, TERF1, COPB2, DHDDS, EMC3, NUDT4, RPS24, RPL5, ARGLU1, NOL6, VPS41,
DCTN6, PELO, PCBP1, MAT2A, ATP1A1, TRRAP, MFAP1, WDR77, FBL, PNPT1, PSMG3, RPL17, TRAPPC4, DUT, GINS3, PSMD3, CDC7, POLR3B, VCP, CRCP, PDRG1, HYOU1, YJU2, DCTN5, FNTB,
ATP2A2, NIFK, RPL14, PSMB5, GSPT1, RPS19, SF3A3, NVL, NUP88, AHCY, HNRNPC, MNAT1, ELOB, SMN2, SYS1, CHAF1A, GMPS, ZMAT5, KRABD5, PPP1R8, MRPS23, SAE1, TINF2, MRPS34, RPP30,
UTP3, EEF1A1, RPA1, PRIM1, PTPMT1, SF3B2, CENATAC, SENP6, ALDOA, SMG5, IPO9, RABGGTA, RPLP2, RPS17, RPAP1, RCC1, PELP1, RPS15A, MTOR, USP5, TPX2, HARS2, BUB1B, NOL9, MRPL10,
RNPS1, PPP1R11, MRPL27, RGPD6, SSU72, DHX15, HSPD1, NEDD8, NOC3L, TAF7, RRS1, ELP5, AFG2A, BCLAF1, PABPN1, PSMD4, PMVK, PSMB2, MCM2, FAM86B1, PRPF6, NUDT21, EIF3F, WDR5, STRAP,
PPP2R1A, TNPO3, OR4F4, PRMT5, KIN, POLE, NOTCH2NLA, ALG14, QARS1, SNAPC2, HIRA, MTBP, SNRPC, SF3B1, THOC3, CHD4, MRPL53, NCAPD3, ACTR2, POLR1E, NUF2, IPO7, WDR46, PPA2, CRNKL1,
RPS12, TONSL, ILF3, SLC3A2, PRPF38A, RPS6, GLRX3, RNMT, PFDN1, TTC27, NMD3, UBL5, TOMM22, SLC7A5, MDN1, BORA, CSNK2B, RTCB, RACGAP1, RPL18A, TBCA, RPS28, SNF8, NMT1, XRCC3,
NOP16, TUBB, TANGO6, ECT2, DHPS, WDR55, PAXBP1, RRP15, EIF3I, RSL24D1, SMC2, CENPK, HARS1, YJU2B, ACTL6A, NELFA, INTS9, COPG1, WNK1, UTP20, RPL3, KCMF1, PPA1, ELP6, HNRNPK,
THOC7, SLC7A6OS, COG3, DARS1, TBCC, EFTUD2, MCM5, CHMP5, HDAC3, PTPN23, EPRS1, RPL6, RPA3, RPL35, HEATR1, EBNA1BP2, RPL15, NCAPG2, TARDBP, FEN1, MRPS16, SNW1, PSMC6, MVD, RNF168,
XPO5, SUPV3L1, CCDC59, OIP5, DOLK, RNF4, RFT1, SBNO1, RBM17, NOB1, CTCF, EXOSC3, NDUFB6, PHB1, RPS18, BOP1, POLR2D, NDUFAB1, MVK, CSTF3, INTS4, CNIH4, NHP2, EIF2B3, GPS1,
RRN3, PSMA5, KIF23, TARS2, COA7, EMC1, THOC5, ACTR1A, MED6, HYPK, ANAPC2, DMAP1, SNRNP27, ZFC3H1, RBM39, MMS19, ERH, DDX55, EXOSC2, POLR1H, SNU13, NLE1, USP36, GLE1, KANSL3,
RPL36AL, CMPK1, ZNG1B, CFAP298, NSMCE3, EIF6, MRPS5, WARS1, SYF2, EEF1B2, POLR1A, PSMD1, FDXR, POLR2K, AAMP, ATL2, TICAM2, PSMA2, CIAPIN1, H2BC13, MYBBP1A, TAF5, TRAPPC3, ATP6V0B, GNB1L,
MED1, NCBP1, PRC1, ILF2, NOP2, TAF8, IMP3, H3C13, BRD4, DDX11, MRPL4, GGTLC2, SEC13, KRTAP5-7, RPL27A, CCND1, ANKRD20A2P, UBA2, SEC61A1, NARS1, HEMK2, MPHOSPH10, ATP6V1G1, PKM, HNRNPH1,
XPO1, BMS1, DENR, GPN1, PDAP1, PPP2CA, HNRNPU, AK6, COX7C, CAPZB, EEF1G, RPL36, INTS5, SRRT, GTF2B, PPP4C, POLA2, NOC4L, RPS27A, PWP2, DR1, COQ4, ZMYND8, POLR1F, SMC3,
PCF11, NDC80, ELP3, FCF1, GRPEL1, KRI1, SETD1A, RPS2, CKAP5, MRPS21, RIOK1, COASY, DNAAF10, TUBB8, NOP56, DDX54, GFER, HINFP, ABCF1, DDX27, CHCHD1, TUT1, TERF2, ELOA3BP, RBM42,
RPE, SASS6, PRPF4, AURKB, GSTT2B, SON, TOP3A, RBBP4, CTU2, SEH1L, GARS1, CWF19L2, ACTB, UBR4, NOP10, GTF2E1, ZNF830, FBXO5, MRPL16, NPAT, NPIPA1, EIF4A3, NDOR1, PAF1, SRP72,
RAD51D, CUL1, LAMTOR4, CTNNBL1, RARS2, KANSL2, RBBP8, MRPL14, PPP1R12A, NOP9, 729574, CCNH, ACTR6, CRKL, UBE2N, RPRD1B, NXF1, CPSF2, ALG1, MRPL43, WDR83OS, TSLIG3B, LSM4, PKMYT1, PSMB1,
HSPA5, MAU2, RBM14, RPUSD3, DNAJC8, NAE1, AURKA, UQCRFS1, MRPL15, NUTF2, EIF3D, UFD1, PIK3C3, CHERP, EXOSC10, ABHD11, DNAJA3, NCAPD2, CEP192, RAD21, IFITM3, CSE1L, IMP4, GTF2H4, LRRC37A3,
TRAIP, COQ2, COG1, MRPL18, UROD, PSMD12, PGD, TUBGCP5, EP400, LRPPRC, MED26, EEF2KMT, RIOK2, MRPL41, MSTO1, TOMM20, CCDC86, FOXD4, NFYC, JAZF1, SRP14, CEP131, C19orf53, DYNC1I2, PPP6C,
UPF1, UFM1, PSMC3, NOLC1, MRPL12, FNTA, GNL3, GTF2F2, SPOUT1, NAA50, NOL7, VPS13D, NOP14, SNRNP40, ANAPC5, ARGFX, MED8, EP300, METTL1, CMTR1, VIRMA, RABIF, RPS14, TRAPPC8, NUP85,
CINP, RPL26, EIF1AD, NHLRC2, NOP53, H2BC6, SYMPK, PSMC2, NUDC, SNRNP70, THOC1, RSL1D1, MCM4, GAPDH, TOPBP1, PSME1, TMEM258, HAUS6, NFRKB, ZNF407, POLR2F, PTPA, TUBG1, CLSPN, CDC37,
MEN1, MED28, INCENP, TSFM, SLU7, ZNG1C, GGPS1, IARS1, COMMD8, PPIL4, TMED2, SPC25, BUD13, SNIP1, MRPS14, BANF1, CCT5, LSM3, ANAPC13, RNF20, NOP58, ISCU, METTL16, CDCA5, PSTK,
KATNB1, MTPAP, BDP1, KRTAP4-2, VARS2, ARCN1, NAPG, PHF12, GNL2, NR2C2AP, MIPEP, RCC1L, PSPC1, TEN1, MST1, KAT8, TTI1, PGAM1, FAM25G, MED10, PRPF3, SRRM2, WDR3, WDR24, PPP1R10,
RCL1, DHX16, TKT, ATP5MF, NUP133, PRPF40A, YY1, NSMCE1, TACC3, POLE3, ANAPC4, UMPS, CCT2, SREBF1, TIMM13, RBAK-RBAKDN, USPL1, PPARGC1B, TPI1, GOSR2, ANKRD49, GEMIN6, UPF2, AQP7, CDK4,
EIF4E, PPAN, NRDE2, KLC2, SMG6, UBE2L3, URM1, LSM8, TPR, ZNHIT3, GBF1, RPL37A, ZBTB17, HNRNPR, RBM19, VARS1, VMA12, SPCS2, LSM7, EWSR1, C1orf74, COPS8, CDIPT, GTF3C6, URI1,
CDC6, MRPS7, CTDP1, MED9, SEPSECS, CLP1, ALG11, EIF4G2, MRPS31, UQCRH, CARS2, DDX51, RPSA, IMPDH2, EMC7, NBPF3, PSMD13, SARNP, RPUSD4, RABGGTB, RPF1, KRR1, MRGBP, MED22, CPSF6,
TSC22D2, NUP62, PMM2, CDK9, RBM28, PLGLB2, GOLGA8K, RPP14, SCFD1, TRIT1, UBR5, TSEN54, PRMT1, POLR3E, WDR7, VPS18, AGAP6, POLR2G, TUBGCP4, CSTF1, VPS33A, EAPP, FIP1L1, GTPBP4, PPIA,
DCTN3, SDHC, PFDN4, ZNF574, SUMO2, NPLOC4, RPS27, FRG2, PYM1, AKIRIN2, CHCHD4, HSF1, SIN3A, RBBP5, WDR1, ADAT2, BIRC6, SUGP1, PSMA4, CHEK1, UBE2I, MYBL2, TIMM44, NSF, U2SURP,
SNRNP35, THG1L, UQCC1, FDPS, EMC4, SRSF6, MKRN1, NUP54, SURF6, NMNAT1, SLC25A10, INS, ATP5ME, TSEN34, KRTAP10-9, SRP54, ATP6V1E1, POLD1, MRPL19, EIF2B2, DHX36, DNM1L, COX17, IFITM2, NUP205,
TUBGCP3, CENPN, YBX1, SRRM1, DPM2, USF2, ZNF217, CWC22, PCID2, HLA-C, AFG3L2, MRPL38, POP1, INTS7, LCE1C, H2BC18, BCS1L, SEC63, PSMG1, GEMIN4, EARS2, SRP19, RNASEH2C, CENPT, MRPL32,
DRG1, UBQLN4, STAT5A, COPZ1, LSG1, ANAPC1, PRELID3B, SETDB1, MRPL34, SRSF10, MOCS3, PET117, ZNF492, PALM2AKAP2, GATC, DNM1, UCHL5, BARD1, UBA3, MED17, TSEN2, NFKBIE, RPS5, RRP12, AHCTF1,
AQR, ATP5F1B, GATAD2A, URB2, MTRNR2L8, KCTD10, LENG8, DDX18, PLK4, POTEG, H2AZ1, CFDP1, UQCC2, PYROXD1, ATG9A, FANCF, CAP1, COG6, SEM1, CTNNB1, TFAM, PABPC1, CFD, CENPP, COX5A,
UBAP1, MCM3AP, ISY1, CYCS, EIF2B5, EEFSEC, HAUS4, COPS3, IARS2, SHQ1, TICRR, TAF10, UXS1, UNC50, MED29, VPS28, NUP155, HSD17B12, VPS51, METTL17, PWP1, RPS15, POLR2H, PI4KA, NAT10,
AATF, ZNF207, ZNF816-ZNF321P, MRPS18B, IPO13, POP7, GLRX5, ADNP, NOM1, MRPL3, TTC4, DERL2, WBP1, BCAR1, DPH3, TOE1, MRTO4, LINC03124, COX5B, COX11, CHMP1A, CDC40, PDCD5, VMP1, UQCRC1,
INTS12, WDR4, PPM1E, CCNL1, POLR3F, CD68, CCAR1, ESF1, TOR2A, GOLGA6L1, TBC1D28, DPY19L2, MRM2, RIC1, TEDC2, BORCS8, MRPL17, ZC3H8, FBLIM1, DDX23, GRB2, SNAPC4, MCM6, PSMD2, TIMCC,
GTF3C1, SMARCB1, TRA2B, TUBGCP6, HAMP, MBNL1, EIF1, DNM2, WDR83, UPF3A, HECTD1, H2BC4, XYLT2, TEX22, ACD, MRPS24, ARF4, PRAMEF5, GRWD1, TEDC1, RPL38, POU5F1B, CNOT9, EIF3L, COPS4,
MZF1, CHMP4B, TSPYL5, SCD, H2AC20, ITGB7, SPTLC1, INTS1, MGAT1, KLF7, H2BC14, H4C12, GPI, RBM4, POLR3D, PPP1R7, SRPRA, METTL3, EIF2B1, CEBPZ, TCF7L2, NCKAP1, RRP7A, RPS23, FAAP20,
SOD2, RRAGA, RFC5, NCAPH, NUBP1, ESS2, STX5, UQCC3, ISCA2, NPEPPS, RPL22L1, MRPL35, STN1, PABIR1, CPSF3, FXN, ELAC2, PPP4R2, MRPS22, SRPRB, TCERG1, MRPS6, TMA16, NBAS, WDR12,
PTAR1, KRT8, STIL, BRCA2, YEATS4, TIMM22, COX6C, HAUS8, SMNDC1, MEPCE, ATP5F1D, PRKRA, FNBP4, SACM1L, BANP, POLG2, ATP5F1E, H3-3A, NXT1, KDM2A, NIPBL, TBL3, RTRAF, MDM2, CTPS1,
SMARCE1, FGF10, PLEKHN1, RBBP6, ENO1, INO80, NCAPH2, EIF3J, THAP11, TEX10, USP10, STX18, DIDO1, OSTC, TXNRD1, RPLP1, NUP214, TTC1, SUCO, SNRNP48, COX15, RPL17-C18orf32, DIS3, CENPH, CNOT1,
RHBDF1, NRF1, MRPS10, COA6, POLR1B, KAT5, PSD4, SLC35B1, CENPE, TTK, EXOSC5, C11orf65, PARS2, TRMT1, DDX21, EIF2B4, PSMG2, KRTAP10-1, NDUFA2, DOHH, SAA1, TFRC, ATP5F1C, MXRA7, EXOC4,
REXO2, BRF1, NFE2L3, RPIA, MIOS, WDR25, NAPA, SGF29, UNC45A, RAB11A, EED, HMGCR, CRLS1, COPS9, TMSB10, POLD2, METTL14, CLASRP, PDCD6, MRPL50, KRTAP4-7, SNAPIN, CCNB1, GTF2A1, CEP97,
SPCS3, SPATA31A6, TELO2, CPOX, MANF, PPP1CB, DYNLT1, TRAPPC11, RINT1, RHOQ, CARS1, JOSD1, NDUFAF3, PRRC2A, CYP2A13, PNKP, ZNF468, DHODH, RTTN, ATF4, RNF103, SETD2, RAD17, RRAD, FEM1A,
GCN1, MRPL54, ADRM1, HNRNPL, BRIX1, LSM12, SNRPD3, FARS2, TM2D2, MAX, SERBP1, TRAPPC5, ZNF174, RRAGD, ZBTB35, MAPK1, DDX10, H2AX, BOLA2, DARS2, UBE2D3, NRBP1, NPC1L1, ACTR10, FRG1,
TPT1, DHX9, COPE, RPAP3, THUMPD1, SIGLEC14, SRSF1, SPOCD1, PRORP, TEFM, RPS7, PFN1, RGP1, NSA2, TM2D3, EFL1, NPM1, NDC1, ARHGEF7, RPS19BP1, ADAT3, ABCE1, MOG, KLF5, TRIM49C,
TSG101, PPIL1, FAHD2A, GJA3, MRPS35, TGS1, TMX2, TFB2M, SP2, TP53RK, NOL8, NUP153, CAD, ENSA, DHX29, RPTOR, MRPL13, NAF1, CHMP7, TMEM240, MRPS28, TAF4, GMPPB, SRP9, ALDH18A1,
ING3, USP38, SNAP23, EIF4B, TADA3, TMEM97, ZNF469, ZFP57, MRPL40, MED19, ADSS2, TUBA1B, TXNDC17, WDHD1, EIF5A, NUMA1, LAMTOR2, HNRNPUL2, UTP18, FAM120A2P, TNS3, OR11H1, GTF3C5, PTMA, RTF2,
HOXB9, EMC6, TIMM23, ASF1B, UBE2S, LTF, CCT6A, PTK2, DBF4, EXOSC1, NDUFB4, HJURP, TIMM29, RBX1, ANKRD17, MRPL46, NDUFB7, LOC7795, ERCC2, ARL4D, CSDE1, GTF2H1, TMEM127, DDOST, DNAJC11,
GTSE1, FBXO47, BRD2, CHTOP, CRIPTO, LRRC37B, CUL2, FDX1, KRTAP21-1, NOPCHAP1, KXD1, FPGT-TNNI3K, TAPT1, PSME2, TAF1B, MRPL39, TUBE1, SRCAP, FOXD4L6, SUGT1, SDF2L1, NDUFS5, DPF2, TAF1D, BRAF,
FIS1, DDX6, HSD11B1L, COPS2, MPV17L, KCNJ4, RCOR1, METAP1, PALM3, XTBD1, PDCL, MRPL51, ELP4, ECD, PFDN5, PAGR1, VOPP1, REV3L, EPOP, BRK1, ZSWIM7, TAP1, P3H4, PDE1C, OGFOD1,
DDX28, NDUFS2, FOSL1, MAPKAP1, PPIH, NDUFA11, PHB2, GTF2H2C, C8orf33, QRICH1, GINS4, RAD51C, HSCB, CPNE7, RNF14, RPE65, ABT1, TIPRL, MRPL2, DRAP1, UBE4B, SART3, PTCD1, DDX59, NPB,
UQCRC2, BRI3, CGB5, ZNF253, FOXN4, MTURN, NUDCD3, RTF1, MRPL55, SRF, BEND3, DNAJB6

Screen: Cell-essential genes in LoVo
To identify gene hits at an FDR < 0.05, ORCS estimated FDRs for the CERES Avana dataset using customized gold-standard positive and negative sets of genes. The custom positive set included genes essential in at least 90% of cell lines in both the CERES Avana dataset (PMID:29083409) and the 10 lines included in Bertomeu et al. (PMID:29038160). The custom negative set included genes essential in zero cell lines from one of the two datasets and in <=10% of the other dataset.
Cells: LoVo (Colonic Adenocarcinoma Cell Line)
Setup: Timecourse, 21 Days
Phenotype: cell proliferation
